Gene set: CPC006 EFO27 6H-16-hydroxytriptolide-0.08
Species: Homo sapiens
Database: Enrichr library LINCS L1000 Chem Pert
Set type: genes differentially expressed after treatment with a drug or compound
Resource: https://clue.io/

Up-regulated or higher (63):
CASQ2, SSBP2, MISP, CTDP1, NR3C1, NR0B1, PTPN13, ATP5MJ, CTDSP1, PPID, NR3C2, HNRNPA3, OAT, EI24, OGG1, HAX1, IL12A, KCNA10, CLEC7A, CEP97, RBCK1, CLOCK, WASHC3, APOA1, ERLIN1,
C2CD2L, GOLGA1, NOX1, CCND2, CDHR1, ADRA1A, CAPN9, RREB1, WWC2, PRUNE1, CROCCP3, DAPK1, RETREG2, PDIA4, DDX27, PHC1, WFDC8, ATXN2L, NR4A3, COX7C, ACOX1, TBC1D1, HBB, ICA1, ADAM18,
APOOL, PPP2R5D, BNIP3, SMC3, CD47, EID1, IL13RA1, NRP1, NR0B2, RAB3GAP1, KLRC3, JUN, IFNGR1

Down-regulated or lower (81):
- ACAT1 (acetyl-CoA acetyltransferase 1)
- ADH5 (alcohol dehydrogenase 5 (class III), chi polypeptide)
- AMACR (alpha-methylacyl-CoA racemase)
- ANGPT2 (angiopoietin 2)
- ANGPTL2 (angiopoietin like 2)
- ANXA11 (annexin A11)
- ANXA5 (annexin A5)
- AP3S2 (adaptor related protein complex 3 subunit sigma 2)
- AQP1 (aquaporin 1 (Colton blood group))
- ARHGAP35 (Rho GTPase activating protein 35)
- ARID4B (AT-rich interaction domain 4B)
- BHLHE40 (basic helix-loop-helix family member e40)
- CD28 (CD28 molecule)
- CD4 (CD4 molecule)
- CD84 (CD84 molecule)
- CDC42 (cell division cycle 42)
- CDC42EP1 (CDC42 effector protein 1)
- CDK10 (cyclin dependent kinase 10)
- CHIC2 (cysteine rich hydrophobic domain 2)
- CNDP2 (carnosine dipeptidase 2)
- CORO1A (coronin 1A)
- CREBBP (CREB binding lysine acetyltransferase)
- CTNND1 (catenin delta 1)
- CTRL (chymotrypsin like)
- CYLD (CYLD lysine 63 deubiquitinase)
- DAXX (death domain associated protein)
- DDIT4 (DNA damage inducible transcript 4)
- DDX19A (DEAD-box helicase 19A)
- DHRS12 (dehydrogenase/reductase 12)
- DNAH9 (dynein axonemal heavy chain 9)
- DNALI1 (dynein axonemal light intermediate chain 1)
- DOK4 (docking protein 4)
- DOK5 (docking protein 5)
- ECEL1 (endothelin converting enzyme like 1)
- EIF5 (eukaryotic translation initiation factor 5)
- ENTREP3 (endosomal transmembrane epsin interactor 3)
- FAM13A (family with sequence similarity 13 member A)
- FBXL6 (F-box and leucine rich repeat protein 6)
- FNBP1 (formin binding protein 1)
- FOXJ3 (forkhead box J3)
- GET1 (guided entry of tail-anchored proteins factor 1)
- GRIK1 (glutamate ionotropic receptor kainate type subunit 1)
- HNRNPH2 (heterogeneous nuclear ribonucleoprotein H2)
- HROB (homologous recombination factor with OB-fold)
- HTATSF1 (HIV-1 Tat specific factor 1)
- IFNA2 (interferon alpha 2)
- JADE2 (jade family PHD finger 2)
- JMJD6 (jumonji domain containing 6, arginine demethylase and lysine hydroxylase)
- KIF2C (kinesin family member 2C)
- KLHL21 (kelch like family member 21)
- LIPA (lipase A, lysosomal acid type)
- LPGAT1 (lysophosphatidylglycerol acyltransferase 1)
- MAP2K5 (mitogen-activated protein kinase kinase 5)
- MAPKAPK2 (MAPK activated protein kinase 2)
- MOG (myelin oligodendrocyte glycoprotein)
- MTERF3 (mitochondrial transcription termination factor 3)
- NNT (nicotinamide nucleotide transhydrogenase)
- NOSIP (nitric oxide synthase interacting protein)
- NRG1 (neuregulin 1)
- PGRMC1 (progesterone receptor membrane component 1)
- PRR15L (proline rich 15 like)
- PSIP1 (PC4 and SRSF1 interacting protein 1)
- PTK2B (protein tyrosine kinase 2 beta)
- RBM12B (RNA binding motif protein 12B)
- RECK (reversion inducing cysteine rich protein with kazal motifs)
- RPN1 (ribophorin I)
- SEC61A2 (SEC61 translocon subunit alpha 2)
- SH3BP5 (SH3 domain binding protein 5)
- SMNDC1 (survival motor neuron domain containing 1)
- SORBS3 (sorbin and SH3 domain containing 3)
- SPINK2 (serine peptidase inhibitor Kazal type 2)
- SRC (SRC proto-oncogene, non-receptor tyrosine kinase)
- STAT3 (signal transducer and activator of transcription 3)
- TCERG1 (transcription elongation regulator 1)
- TMEM97 (transmembrane protein 97)
- TRPV6 (transient receptor potential cation channel subfamily V member 6)
- UBQLN2 (ubiquilin 2)
- UBR7 (ubiquitin protein ligase E3 component n-recognin 7)
- ZNF10 (zinc finger protein 10)
- ZNF586 (zinc finger protein 586)
- ZNF821 (zinc finger protein 821)
